LJP006 MDAMB231 3H-GSK-2126458-10
Homo sapiens, Enrichr library LINCS L1000 Chem Pert

Set type: genes differentially expressed after treatment with a drug or compound
Resource: https://clue.io/

Up-regulated or higher (97):
- ABCG1 (ATP binding cassette subfamily G member 1)
- ADM (adrenomedullin)
- AKR1B10 (aldo-keto reductase family 1 member B10)
- AKR1C3 (aldo-keto reductase family 1 member C3)
- ANPEP (alanyl aminopeptidase, membrane)
- ARHGEF2 (Rho/Rac guanine nucleotide exchange factor 2)
- ARID4B (AT-rich interaction domain 4B)
- ATF3 (activating transcription factor 3)
- ATF4 (activating transcription factor 4)
- BASP1 (brain abundant membrane attached signal protein 1)
- BHLHE40 (basic helix-loop-helix family member e40)
- BTG2 (BTG anti-proliferation factor 2)
- CBLB (Cbl proto-oncogene B)
- CCNG2 (cyclin G2)
- CD55 (CD55 molecule (Cromer blood group))
- CD69 (CD69 molecule)
- CDKN1A (cyclin dependent kinase inhibitor 1A)
- CDKN1C (cyclin dependent kinase inhibitor 1C)
- CFD (complement factor D)
- COQ8A (coenzyme Q8A)
- CSNK1E (casein kinase 1 epsilon)
- CTSE (cathepsin E)
- DAPK1 (death associated protein kinase 1)
- DDIT3 (DNA damage inducible transcript 3)
- DDIT4 (DNA damage inducible transcript 4)
- DENND5A (DENN domain containing 5A)
- DNAJB2 (DnaJ heat shock protein family (Hsp40) member B2)
- DUSP1 (dual specificity phosphatase 1)
- ENPP2 (ectonucleotide pyrophosphatase/phosphodiesterase 2)
- EPAS1 (endothelial PAS domain protein 1)
- ERBB4 (erb-b2 receptor tyrosine kinase 4)
- FLOT1 (flotillin 1)
- FOSB (FosB proto-oncogene, AP-1 transcription factor subunit)
- FOSL2 (FOS like 2, AP-1 transcription factor subunit)
- FOXO3 (forkhead box O3)
- FTH1 (ferritin heavy chain 1)
- GADD45A (growth arrest and DNA damage inducible alpha)
- GADD45B (growth arrest and DNA damage inducible beta)
- GDF15 (growth differentiation factor 15)
- HCAR3 (hydroxycarboxylic acid receptor 3)
- HMOX1 (heme oxygenase 1)
- HNRNPDL (heterogeneous nuclear ribonucleoprotein D like)
- IER3 (immediate early response 3)
- IL1R1 (interleukin 1 receptor type 1)
- INSIG1 (insulin induced gene 1)
- ITPR3 (inositol 1,4,5-trisphosphate receptor type 3)
- JUN (Jun proto-oncogene, AP-1 transcription factor subunit)
- JUND (JunD proto-oncogene, AP-1 transcription factor subunit)
- KCTD5 (potassium channel tetramerization domain containing 5)
- KDM3A (lysine demethylase 3A)
- KLF2 (KLF transcription factor 2)
- KLF4 (KLF transcription factor 4)
- KLF6 (KLF transcription factor 6)
- KLHL21 (kelch like family member 21)
- KLHL24 (kelch like family member 24)
- LDB3 (LIM domain binding 3)
- LDOC1 (LDOC1 regulator of NFKB signaling)
- LOC100499177
- MAFF (MAF bZIP transcription factor F)
- MGLL (monoglyceride lipase)
- MLF1 (myeloid leukemia factor 1)
- MT1F (metallothionein 1F)
- MT1M (metallothionein 1M)
- MXI1 (MAX interactor 1, dimerization protein)
- NDRG1 (N-myc downstream regulated 1)
- NFIL3 (nuclear factor, interleukin 3 regulated)
- NPC1 (NPC intracellular cholesterol transporter 1)
- NR3C1 (nuclear receptor subfamily 3 group C member 1)
- NR4A2 (nuclear receptor subfamily 4 group A member 2)
- OXSR1 (oxidative stress responsive kinase 1)
- PDE4DIP (phosphodiesterase 4D interacting protein)
- PDGFA (platelet derived growth factor subunit A)
- PEG3 (paternally expressed 3)
- PFKM (phosphofructokinase, muscle)
- PPP1R15A (protein phosphatase 1 regulatory subunit 15A)
- PTGS2 (prostaglandin-endoperoxide synthase 2)
- RALA (RAS like proto-oncogene A)
- RALGDS (ral guanine nucleotide dissociation stimulator)
- RGS1 (regulator of G protein signaling 1)
- RHOB (ras homolog family member B)
- S100P (S100 calcium binding protein P)
- SEMA3C (semaphorin 3C)
- SERPINB2 (serpin family B member 2)
- SH3BP5 (SH3 domain binding protein 5)
- SIK1 (salt inducible kinase 1)
- SLC25A36 (solute carrier family 25 member 36)
- SLC2A3 (solute carrier family 2 member 3)
- STC2 (stanniocalcin 2)
- STX1A (syntaxin 1A)
- TGFBR3 (transforming growth factor beta receptor 3)
- TNNT1 (troponin T1, slow skeletal type)
- TSC22D3 (TSC22 domain family member 3)
- TXNIP (thioredoxin interacting protein)
- UAP1 (UDP-N-acetylglucosamine pyrophosphorylase 1)
- VEGFA (vascular endothelial growth factor A)
- ZFP36 (ZFP36 zinc finger CCCH-type)
- ZNF331 (zinc finger protein 331)

Down-regulated or lower (81):
DACH1, VGLL4, CCN1, TBC1D4, CCN2, ADGRA3, FABP7, PCP4, SLC1A4, PDZK1, ASPN, ARHGDIB, SMCO4, KHDRBS3, TGFBR2, NEBL, PRKAR2B, GBP1, FASTKD5, EED, KRT23, AZGP1, NES, FABP5, PEX11A,
SKP2, MMP12, NR2F1, RHOBTB3, NKX3-1, LTF, LIPG, ALCAM, TGM2, NAT1, IGF2BP3, LAP3, CCND1, ZNF22, ACTN1, CSRP2, CD24, SOX9, GSPT2, DUSP14, INHBA, C1R, FZD7, BMP4, TRBC1,
TMEM158, SPINK2, AMACR, PHACTR2, PIP, SPRY2, BGN, PRKD3, ATF5, CXCL1, CALD1, HES1, TPD52L1, ANOS1, CDC25A, ZBED5, TRIB2, TACSTD2, GREM1, HSD17B6, LMNB1, SC5D, MAP7, CPVL, SORBS2,
RRS1, SRSF6, OLFM4, SUV39H1, TMEM123, DUSP6
